Organism: Homo sapiens
Source: Harmonizome dataset CM4AI KOLF21J CRISPRi Gene Perturbation Atlas
Set type: gene perturbation
Association: gene-gene perturbation associations by differential expression of gene A following perturbation of gene B
Measurement: gene expression by RNA-seq

Increased expression (216):
COL19A1, TSGA13, MGAM2, DGAT2L6, IL5RA, CSH1, SKOR2, AADACL3, PAX3, PAX7, NXPH3, CD1D, XAF1, SBK3, SLC6A18, ABCC9, SOX7, UCN, FGD2, FAM167B, ROBO4, HPCAL4, HSD3B2, SIGLEC6, TMEM132C,
STAP1, OR6J1, ALDH8A1, DDX53, TPRX1, PRSS21, EBI3, RBP3, RSPH4A, MMP20, S100A3, MED14, DIRAS2, TNFSF10, SHCBP1L, C11orf86, TRPV6, C1orf141, FABP12, LGI1, CD3D, ZNF597, LY6S, H2BC1, CAVIN2,
ELFN2, HAO2, GBP2, SAPCD1, AVPR1B, CXCL13, RCVRN, CCDC9B, ANGPTL8, CCN3, EPCIP, REELD1, LOC124906010, MDFIC2, LHFPL7, ACP4, MPIG6B, CRACDL, DEPP1, DPP4, FIMP1, L2HGDH, SLAMF6, MYH15, IL5,
OR8D4, ZBTB16, IRF4, IRF5, IL12RB1, ANKRD28, CCR9, S100G, C20orf203, PROX2, UGT2B4, FAM228A, MOV10L1, COX8C, LRRC72, TAS1R1, ALG10B, ATP13A4, TFAP2B, FAM177B, C2CD4B, BAHCC1, PRR23A, CCL18, LYL1,
TEKT5, PLA1A, C8orf89, GLT1D1, WFDC9, GOLGA6C, CCDC154, MYF6, EXTL1, RAD51AP2, IGIP, C11orf91, NANOGNB, GLOD5, GOLGA6B, SAMD7, SLA2, PLA2G2C, GAS2L2, PPP1R27, BRIP1, C22orf31, SYT5, ADRA2A, ZNF831,
CFH, C11orf42, LGALS12, CLEC1A, IL9R, ZC3H12D, CLEC9A, B4GALNT2, CRHBP, VAV1, DLX3, RGS8, TCAP, ITGAM, ASCL3, TUBAL3, GALNT15, COL22A1, JPH2, FADS6, DCAF8L2, CARD9, ALOX15B, KCNH3, SYTL4,
DMRTC2, CHRDL2, GPRC5A, HEPACAM, XCR1, TGM4, FOXO3, CD33, FCAR, RUFY4, FCN3, ZNF366, OR3A1, TTBK1, HS3ST6, CD86, CD101, RBFOX3, TSNAXIP1, UNC13B, HERC2, COMMD5, CEPT1, DIS3L2, NT5DC4,
ICAM5, TPRG1, GEN1, RPL37, MCCC2, GPATCH4, TLR5, SLC49A3, EDN1, ADAMTS3, PREPL, RTN4R, GPANK1, SPAG1, TRAPPC6B, PIP5KL1, CCHCR1, EBPL, PPP1R42, UPK2, TRIML2, COG2, ERICH1, LRFN1, ZFYVE27,
SETX, NCAM2, POLDIP3, TBL1XR1, MAP2K5, APRT, TALDO1, API5, RSPO2, TP73, SNAPC3, SNRPA, IL4R, PSPH, PON2, USP34

Decreased expression (127):
- APOE (apolipoprotein E)
- IDO2 (indoleamine 2,3-dioxygenase 2)
- VMAC (vimentin type intermediate filament associated coiled-coil protein)
- BAX (BCL2 associated X, apoptosis regulator)
- HEXB (hexosaminidase subunit beta)
- CCM2L (CCM2 like scaffold protein)
- PRC1 (protein regulator of cytokinesis 1)
- TRIM72 (tripartite motif containing 72)
- FMN2 (formin 2)
- PHLDA1 (pleckstrin homology like domain family A member 1)
- FGFR4 (fibroblast growth factor receptor 4)
- CCSAP (centriole, cilia and spindle associated protein)
- IL18 (interleukin 18)
- ANKS1B (ankyrin repeat and sterile alpha motif domain containing 1B)
- TMSB15C (thymosin beta 15C)
- POPDC2 (popeye domain cAMP effector 2)
- KLK14 (kallikrein related peptidase 14)
- OXCT2 (3-oxoacid CoA-transferase 2)
- BBS5 (Bardet-Biedl syndrome 5)
- CFAP54 (cilia and flagella associated protein 54)
- HAGHL (hydroxyacylglutathione hydrolase like)
- ITM2B (integral membrane protein 2B)
- B3GNT9 (UDP-GlcNAc:betaGal beta-1,3-N-acetylglucosaminyltransferase 9)
- SERTM1 (serine rich and transmembrane domain containing 1)
- GRIN2C (glutamate ionotropic receptor NMDA type subunit 2C)
- SPTSSA (serine palmitoyltransferase small subunit A)
- KY (kyphoscoliosis peptidase)
- ACOT12 (acyl-CoA thioesterase 12)
- SLC10A4 (solute carrier family 10 member 4)
- LOXL4 (lysyl oxidase like 4)
- FGF4 (fibroblast growth factor 4)
- CPLX4 (complexin 4)
- CHD5 (chromodomain helicase DNA binding protein 5)
- BTBD19 (BTB domain containing 19)
- THSD1 (thrombospondin type 1 domain containing 1)
- NUDT18 (nudix hydrolase 18)
- SMIM38 (small integral membrane protein 38)
- EEF1AKMT1 (EEF1A lysine methyltransferase 1)
- ADGRG3 (adhesion G protein-coupled receptor G3)
- TMPRSS7 (transmembrane serine protease 7)
- WNT9B (Wnt family member 9B)
- SPATA31G1 (SPATA31 subfamily G member 1)
- GTSF1 (gametocyte specific factor 1)
- TMEM234 (transmembrane protein 234)
- PCDHB14 (protocadherin beta 14)
- COLEC10 (collectin subfamily member 10)
- SERPINE3 (serpin family E member 3)
- FGF20 (fibroblast growth factor 20)
- MAGED4 (MAGE family member D4)
- TMEM238L (transmembrane protein 238 like)
- GUCY2D (guanylate cyclase 2D, retinal)
- ACKR3 (atypical chemokine receptor 3)
- ANKRD33 (ankyrin repeat domain 33)
- CSDC2 (cold shock domain containing C2)
- DAPL1 (death associated protein like 1)
- TTC22 (tetratricopeptide repeat domain 22)
- ISL1 (ISL LIM homeobox 1)
- CLEC4G (C-type lectin domain family 4 member G)
- ATIC (5-aminoimidazole-4-carboxamide ribonucleotide formyltransferase/IMP cyclohydrolase)
- C11orf16 (chromosome 11 open reading frame 16)
- TDRD10 (tudor domain containing 10)
- ADAM8 (ADAM metallopeptidase domain 8)
- C5AR2 (complement C5a receptor 2)
- NUTM2G (NUT family member 2G)
- DNAJC11 (DnaJ heat shock protein family (Hsp40) member C11)
- ADCY4 (adenylate cyclase 4)
- SERPINB3 (serpin family B member 3)
- ZBED6 (zinc finger BED-type containing 6)
- CYP2C19 (cytochrome P450 family 2 subfamily C member 19)
- PRAM1 (PML-RARA regulated adaptor molecule 1)
- PAQR6 (progestin and adipoQ receptor family member 6)
- PSORS1C1 (psoriasis susceptibility 1 candidate 1)
- MAP3K10 (mitogen-activated protein kinase kinase kinase 10)
- SLC25A25 (solute carrier family 25 member 25)
- AP5S1 (adaptor related protein complex 5 subunit sigma 1)
- FBXO4 (F-box protein 4)
- DNAAF2 (dynein axonemal assembly factor 2)
- NR4A2 (nuclear receptor subfamily 4 group A member 2)
- CD151 (CD151 molecule (Raph blood group))
- UHRF1 (ubiquitin like with PHD and ring finger domains 1)
- TNFRSF11B (TNF receptor superfamily member 11b)
- MYCBPAP (MYCBP associated protein)
- TARS2 (threonyl-tRNA synthetase 2, mitochondrial)
- B4GALT7 (beta-1,4-galactosyltransferase 7)
- PHKA2 (phosphorylase kinase regulatory subunit alpha 2)
- SLC25A35 (solute carrier family 25 member 35)
- AP4S1 (adaptor related protein complex 4 subunit sigma 1)
- KLHL15 (kelch like family member 15)
- PPP1CA (protein phosphatase 1 catalytic subunit alpha)
- TPRG1L (tumor protein p63 regulated 1 like)
- BAZ1A (bromodomain adjacent to zinc finger domain 1A)
- TOMM40 (translocase of outer mitochondrial membrane 40)
- RNASEK (ribonuclease K)
- CD63 (CD63 molecule)
- RAB11A (RAB11A, member RAS oncogene family)
- RASA4B (RAS p21 protein activator 4B)
- REN (renin)
- WFS1 (wolframin ER transmembrane glycoprotein)
- RSRC2 (arginine and serine rich coiled-coil 2)
- NBPF14 (NBPF member 14)
- HAP1 (huntingtin associated protein 1)
- AGPAT5 (1-acylglycerol-3-phosphate O-acyltransferase 5)
- B3GNT4 (UDP-GlcNAc:betaGal beta-1,3-N-acetylglucosaminyltransferase 4)
- COL6A3 (collagen type VI alpha 3 chain)
- SNRPG (small nuclear ribonucleoprotein polypeptide G)
- PCBD2 (pterin-4 alpha-carbinolamine dehydratase 2)
- OPTN (optineurin)
- ZNF677 (zinc finger protein 677)
- ATG10 (autophagy related 10)
- EMX1 (empty spiracles homeobox 1)
- TULP2 (TUB like protein 2)
- PSORS1C2 (psoriasis susceptibility 1 candidate 2)
- SLC4A3 (solute carrier family 4 member 3)
- MTHFD1 (methylenetetrahydrofolate dehydrogenase, cyclohydrolase and formyltetrahydrofolate synthetase 1)
- ZBTB40 (zinc finger and BTB domain containing 40)
- BCL6 (BCL6 transcription repressor)
- MORN4 (MORN repeat containing 4)
- DHFR (dihydrofolate reductase)
- REV3L (REV3 like, DNA directed polymerase zeta catalytic subunit)
- LOC124904542 (uncharacterized LOC124904542)
- ARSJ (arylsulfatase family member J)
- MAFA (MAF bZIP transcription factor A)
- ZNF518A (zinc finger protein 518A)
- AKAP9 (A-kinase anchoring protein 9)
- MAP4K3 (mitogen-activated protein kinase kinase kinase kinase 3)
- TMEM237 (transmembrane protein 237)
- CNN2 (calponin 2)

Set: STOX1
storkhead box 1. The protein encoded by this gene may function as a DNA binding protein. Mutations in this gene are associated with pre-eclampsia/eclampsia 4 (PEE4). Alternatively spliced transcript variants encoding different isoforms have been found for this gene. [provided by RefSeq, Sep 2009] (NCBI Entrez Gene Database, 219736)
